Silenced gene: EXOC3L1
Species: Homo sapiens
Database: CM4AI KOLF21J CRISPRi Gene Perturbation Atlas, Harmonizome

Up-regulated genes (232):
ABCC9, ABRA, ACTG1, ACTL10, ADAM12, ADAM18, ADCK5, ADORA3, AHSG, ALDH5A1, ANKRD34A, ANXA13, ARHGAP32, ASNSD1, ATAD2, ATOH1, ATP2B3, C10orf67, C11orf91, C1QTNF9, C20orf202, C2orf66, C9orf43, CABCOCO1, CARD9,
CATSPERH, CBY2, CD68, CDKL4, CEBPZ, CFTR, CHRM4, CHRNB3, CIMIP3, CLDN14, CMTM2, COL17A1, COL20A1, COL8A1, COX11, COX7B2, CPB2, CRYGB, CSTL1, CTSF, CYP26B1, DAW1, DDC, DDX47, DEAF1,
DENND4B, DEPDC5, DIS3, DKK2, DLK1, DLL4, DNAJA2, EBAG9, EBLN1, ENTHD1, ERICH6B, FABP9, FADS3, FAM237A, FPGT, GCSAML, GHRH, GIMAP8, GPAT2, GSTO1, GSX2, H1-6, H4C9, HBP1, HEPACAM,
HEPN1, HES7, HIPK4, HIVEP3, HLA-DQA1, HLA-G, IBSP, IFRD1, IFT70A, IGF2, IL12RB1, IL26, IL27, IL36G, IP6K3, IRF2BP1, IRF8, ISL1, ITGB6, ITIH6, IZUMO3, IZUMO4, KISS1, KL, KLK3,
LCMT1, LHX5, LIN7B, LMBR1, LOC114841035, LOC124905976, LRRC72, LY6G5C, MAGEA11, MAL, MAP7D1, MCTS2, MGAM2, MORC1, MORN5, MRPL18, MYL10, MYOM2, MYRIP, NCAPH2, NECTIN3, NMB, NMBR, NOP10, NPIPA8,
NRGN, NUTM2D, OOSP1, OPRK1, OR13H1, OR14A2, OR2H2, OR52I2, OR9A4, OXCT2, P2RY8, PBDC1, PCBP3, PCDHA8, PCDHB8, PCDHGA3, PCDHGB4, PDE6C, PFKP, PKD2L1, PLAAT2, PLG, POTEI, PPBP, PRAM1,
PRB1, PROZ, PRP4K, PSENEN, PSMA4, PTHLH, RAB36, RAC1, RASL10A, RBM39, RETREG1, RHOXF2B, RNF148, RNF17, RNF41, RPIA, RPL36A, RPL7A, RRP15, RSPO3, RTN4IP1, RUNDC3B, SCNN1G, SEMA3G, SEMG1,
SERPIND1, SF3A1, SF3B6, SFTA2, SH3BGRL2, SIAH3, SLC25A2, SLC28A2, SLC45A2, SLN, SMARCC2, SMIM19, SOCS4, SPDYE11, SPESP1, SRARP, SRSF9, STOML3, STON2, STYXL2, SULT2A1, SUN3, SUPT20HL1, SYNGR3, TANK,
TAS2R50, TBC1D3L, TBX20, TESK1, TEX13C, TF, TH, THPO, THSD8, TM4SF4, TMEM132D, TMEM235, TMEM38A, TMEM71, TMIGD3, TNFRSF19, TPBGL, TPPP, TPRN, TRIM31, TRIM7, TTPA, UQCRH, UTS2R, VSIG10L2,
VWA5B2, WNT2, XPNPEP2, ZBTB32, ZNF521, ZNF556, ZNF600
